Gene list: CXCR7 knockdown 96h PC3
Species: Homo sapiens
Database: Enrichr library L1000 Kinase and GPCR Perturbations
Set type: genes differentially expressed after knockdown, knockout, mutation or overexpression of the named gene
Resource: https://clue.io/

Up-regulated or higher (300):
CDK19, SLC25A42, PCSK2, RPL18, TP53I11, HMGN2, PCDHB17P, NCOR1, MMP27, SOSTDC1, RBM25, MPHOSPH6, ZNF79, TUBGCP2, FBXO41, ZNF770, HDAC2, HNRNPD, ARMC7, E2F4, NDUFAF5, TMEM156, HNF1B, FRAS1, GRM7,
SOX30, MYOM2, EGR4, HSPA9, PTH, PRSS12, PLK4, BIN3, ASAP2, FLT1, PNPLA3, GUCY2F, ILF3, PATJ, METTL5, CLUL1, STAMBP, YIPF4, SPAM1, PNMA2, HCN4, RFC1, SCTR, KRTAP1-3, MRPL9,
P2RY4, RPL17, PRDM2, DPM1, DDX24, RGS7, RPL4, SYNGR4, SLITRK2, MARCHF3, APH1A, PNKP, HUWE1, EDA, H2AX, RNF186, BRAF, ADAMTS7, GAL3ST1, SGCD, RGS12, FKBP14, GINS4, CYLC1, IQCK,
GPSM3, BFAR, CYP2U1, KLHL27, NKRF, LOC647070, OR7A10, RIC3, MKRN3, PVR, PDPR, ZNF44, CEACAM4, ELOVL6, IKZF2, IFT54, EYA2, RECQL4, GDF11, RAB23, SLC6A15, CCNT2, GOT1, ALDH3A2, RAD54L,
ACTR1A, DGUOK, MYO1E, GJA9, SPR, ZNF518A, CBX8, IFNA5, SPATA6L, SMAD4, GRIN2B, TAF5, TNFAIP8, SSX7, BCKDHB, TADA2A, TUSC3, GATB, GZMK, TNKS, GML, TACR1, PEX5L, PTPRB, H4C6,
TBX19, PPA2, CNOT3, PDIA6, RABEP1, ITGB4, RFX3, MLNR, TASOR2, AFG2B, PDE6H, FOXJ3, PRMT2IP, FBXO40, ZSCAN5A, EN1, PSG4, CERNA1, ZCCHC4, TSHZ2, PRPF4, CCL25, TRPC5, THSD7A, RECK,
YAF2, MOGAT2, YY2, OR2F2, DAXX, SNAPC3, ZKSCAN5, FXR1, RPE65, ATP2A1, PACC1, PKD2L2, SPX, IGSF1, TTC23, TRAPPC6A, SAA3P, CUL3, SCN11A, PKP4, PEX11A, LATS1, FGFR2, CACNB1, SCIN,
NCOA3, AP3B1, MSTN, ST8SIA3, ANKRD26, SEC61G, DCLK1, KLF5, RNASEH2B, TRIM28, MSI1, RPS15, RNF31, SYNCRIP, ZNF287, ANXA7, STAU1, MYL12B, TAF4B, PFDN2, GALE, XRCC4, RYK, HOXC8, MYCBP,
RBKS, PLAAT1, RPL23AP32, WRNIP1, SLC4A7, GINS3, NCDN, ZNF226, TRPV5, ADRA1B, ZNF471, OR1A1, ABCC5, IL21, IL3, TRMT9B, LOC100287483, ZNF286A, PCBP2, CACNA2D1, PRKAG2, GRB14, FARP2, PAK4, AFTPH,
LOC100131825, PAPOLB, WWP2, PDE6A, CENPF, HCG4, RANBP17, ERC1, MELTF, HS3ST3B1, CALCRL, SLC19A4P, RPL24, MYH14, PADI4, WSCD2, KRT12, SULT1B1, PSMG2, DCAF13, KRT24, MCPH1, ATP2B3, LOC51145, VPS53,
RBMX2, NPY6RP, CCL4, CNTN5, POLR2D, ZFYVE9, SSRP1, USP39, PRKRA, OR1F2P, INTS1, KIR2DL4, OGA, PAF1, EIF3A, LCOR, CLDN3, NUDC, CCDC30, VAC14, IFNA16, KIAA0408, KANSL1L, CATSPERB, PRRX2,
BANP, ADCYAP1R1, PRR14L, TTLL5, ITGA3, LOC100093698, WRN, SUV39H2, EGLN1, PDE1C, WHR1, NSMF, BMP3, SF3A3, MC2R, KCNE2, ANK2, ARL6IP4, GRIK1, IFNA4, ILKAP, CDH8, DZIP1, SPINK4, SNX13

Down-regulated or lower (300):
NKX3-2, PGPEP1, CCS, ITGB1, FZD7, TREX2, GRK1, EXOC7, PPP2R5E, SLC35B1, ATP6V0B, SOX13, PDX1, COCH, MARCHF8, EVX1, LEPROT, MBOAT2, ZDHHC8BP, ADAM3A, ARL2, LIMS1, PSME2, RGS11, COX8A,
RBMS1, TICAM1, HDAC7, MOSPD2, IDUA, FAM114A2, ALG12, HTR1A, ACADS, NR4A1, AANAT, MPIG6B, SLC2A4, RPL32, ADRB1, RHOV, NPBWR2, DDX5, AUH, RPS6, SLC6A11, CRACDL, SH3BP1, SLC19A1, GNG3,
TMEM186, RHCG, P2RY6, CTDSP2, KSR1, HPS1, CDC50A, ASPM, C5AR2, PRPH, GPR157, VPS13C, TREH, EEF1G, ZFTRAF1, SLC22A17, TMEM94, PTPRN, SLC30A10, ZFYVE26, EDEM1, NRXN2, TRIM9, TMEM127, MAP3K14,
KRT3, IFT88, DCT, B4GALT7, BPNT1, TSG101, NIN, NR1H2, PES1, SPAG7, TP53TG1, ATP8A2, OGFOD2, TRIP11, THAP3, BPHL, R3HCC1L, SEPHS2, SPOUT1, UBE3C, ATP10D, LOC220077, PPP2R5A, CSPP1, MRPS2,
ATP6V1D, FOXD3, UPF3A, SLC6A6, ZNF440, ZNF580, PCDH17, GNAS, PBRM1, SMPD1, FAT1, PDE1B, LLPH, KIF2A, NR6A1, FAAP100, CASP2, ZNF205-AS1, TXN, AMPD3, KRIT1, RFC2, FAM153A, TMEM109, EGF,
RB1, HSPA8, NPPB, FASLG, TRIM14, CNPPD1, RNF138, AP4E1, RAB31, SMIM2, COX15, TTPA, PUF60, RPL13A, ASMTL-AS1, PTPN6, B2M, SMAP1, TGOLN2, ADGRL1, KCNC2, GK, CLPS, LOC282997, CYP46A1,
SAFB2, TRMT2A, NOL6, CLSTN1, MCL1, VSIG10, KRT83, TM9SF2, MPZL1, FGF3, LARP4, ATF6, STK38, BCL2L10, SSBP2, TNK2, YBX3, ANKRD17, APLNR, TCL6, LBX1, MDN1, C1QTNF3, CMA1, RPS12,
CLBA1, THBS3, SLAMF8, PPP6R2, SRPRA, CELA2B, ATP6V0E1, HNRNPH1, SOX14, CRHR2, TSPAN4, SYBU, FLOT1, SLC11A1, RNF122, HPSE2, RCL1, HOXD12, STMN4, DHRS7, EIF4H, ZP2, OR7A17, CYP2W1, CATSPERZ,
NUP85, SCAMP4, KIAA0509, TBC1D29P, PGK2, SLC38A7, APOL5, CLCN7, SEM1, SZT2, MRS2, IKBKB, HTN3, LAMP5, MAPK1, NAGA, LALBA, LRRTM2, IFT122, RER1, KCNK10, COLEC12, SPRED2, SLC43A1, THOC5,
FEZ2, SPECC1L, PITPNB, ICMT, CHKA, UBE4B, ABHD6, CEMIP2, PIN1, MIIP, MPL, FRMD1, GNAT2, MAX, OVOL1, DNAJC4, LRRC42, CD247, SLC5A6, SPACA1, ARFIP2, CABP2, C2CD2L, LYRM1, LY6G6D,
SNTB2, KLK15, CNMD, PALS2, MSMO1, RERE, ARHGAP45, TCTA, KDM4D, TPST1, LBR, GUSB, DNAJC17, DAP3, CTAGE11P, SLC15A1, TRMT1L, HUNK, CDIPT, NXF2, USE1, RPS13, AAMP, LILRA1, CACNA1E,
GOLGA3, ADGRA2, BLCAP, DLD, PTCH1, CTDP1, RPLP0, ADPRH, APBB1, OPN3, SULT1A1, NKX2-8, TPRA1, DPP8, PPP1R37, TIPARP, RUNX1T1, CDK5R1, RAB6A, CAB39, TLE6, ENTPD2, SRR, PPP6R3, MTHFR
